Set: GSE190534,GSE190536 0 V 2 CYCLOPHOSPHAMIDE MOUSE
Species: Mus musculus
Database: Enrichr library RummaGEO DrugPerturbations 2025
Study: GSE190534, GSE190536
Set type: genes differentially expressed after treatment with a drug or compound
Resource: https://rummageo.com/

Up-regulated or higher (255):
Adamts6, Adar, Agrn, Aida, Ankfy1, Hap1, Apobec1, Apod, Apol6, Arel1, Arid5a, Arl4c, Asap3, Asb13, Ascc3, Atp10a, Azin2, B2m, B4galt5, Bank1, Batf2, Bco2, Bmp10, Bst2, Btc,
Ca13, Ccdc25, Ccl2, Ccnd2, Ccrl2, Cct3, Cd274, Cd47, Cdkn1a, Chpt1, Cmpk2, Cmtr1, Cngb3, Cnksr1, Crybg1, Csf1, Cutc, Cyp26a1, Cyp26c1, Dapp1, Daxx, Ddx24, Dhx58, Dll1, Dnase1l3,
Dtx3l, Ehd4, Eif2ak2, Elf1, Eng, Epsti1, Erap1, Etnk1, Fas, Ferry3, Fmnl2, Fxyd1, G3bp2, Gch1, Gk5, Gnb4, Gsdmd, Hdc, Helz2, Herc6, Hfe, Hsh2d, Idnk, IFI27L2, Ifi35,
Ifih1, Ifit2, Igf2bp1, Il15ra, Il18, Inka1, Insl6, Irf1, Irf5, Irf7, Irf9, Isg15, Isg20, Isoc1, Itm2b, Kat2b, Kif5b, Laptm4a, Lck, Lgals3bp, Lgals8, Lgals9, Lipa, Lipg, Ly6d,
Ly6e, Macir, Mafk, Map2k1, Marchf5, Mark1, Meiob, Misp, Mitd1, Mlkl, Mllt3, Morc3, Mov10, Mrpl30, Mx1, Myd88, Nmi, N4bp1, Naa20, Naa25, Nampt, Nlgn2, Nlrc5, Nod1, Myc,
Npc2, Nppb, Cnp, Nub1, Nudt13, Nuggc, Oas3, Ogfr, Ogfrl1, Optn, Osmr, Oxr1, Pacsin1, Parp10, Parp11, Parp12, Parp14, Parp3, Parp9, Pax2, Pcgf5, Pik3ip1, Piwil4, Plac8, Plek2,
Plekha4, Plekhf2, Plgrkt, Plod3, Plscr2, Plscr3, Plxnc1, Pnp, Pnpt1, Psma1, Psmb10, Psmb8, Psmb9, Psme1, Psme2, Pttg1, Pxk, Rab5c, Rasa4, Rbm43, Rbms2, Rigi, Ripk2, Rnasel, Rnf114,
Rnf19b, Rnf213, Rnf31, Rsad2, Rtp4, Samd9l, Samhd1, Sap30, Scarb2, Sdc3, Setdb2, Sfxn2, Shfl, Shisa5, Sim1, Slc10a2, Slc25a22, Smg7, Smim3, Sp100, Spats2l, Sppl2a, Spsb1, Sptlc2, Stard5,
Stat1, Stat2, Stat3, Ston2, Stx11, Svbp, Taok3, Tap1, Tap2, Tapbp, Tapbpl, Tbrg1, Tcirg1, Tdrd7, Tjp3, Tlr2, Tlr3, Tmem106a, Tmem184b, Tmem192, Tmem229b, Tmprss2, Tnfaip6, Tnfrsf1b, Tnfsf10,
Tor1aip1, Tor1aip2, Tor3a, Traf5, Trafd1, Trex1, Trim14, Trim21, Trim25, Trim26, Trim6, Uba7, Ube2l6, Unc93b1, Usf1, Usp12, Usp18, Usp25, Vma21, Vnn1, Wdfy1, Wdr43, Whamm, Xaf1, Xrn2,
Zc3hav1, Zcchc2, Zfp296, Znfx1, Zup1

Down-regulated or lower (40):
Aatk, Acap3, Alg10, Atp6v0a1, C2cd2l, Card14, Cbx6, E2f3, Eif4ebp2, Fam171a2, Fam199x, Fbxl16, Fbxl20, KIAA1614, Kif26a, Lin7c, Lrrc58, Myorg, Narf, Nedd4, Nfic, Pik3r2, Polr3g, Ppp1r13l, Prex1,
Prrt1b, Ripor1, Sec14l1, Setd7, Sgsh, Slc26a11, Slc35g1, Tmem64, Ttc7, Ttll12, Ulbp1, Wdr6, Wdr90, Zc3hav1l, Zmat3
